Gene list: GSE94849 6 V 2 PINOMETOSTAT HUMAN
Species: Homo sapiens
Database: Enrichr library RummaGEO DrugPerturbations 2025
Study: GSE94849
Set type: genes differentially expressed after treatment with a drug or compound
Resource: https://rummageo.com/

Up-regulated or higher (1037):
ZNF675, YPEL1, CDCA3, ZNF549, MEX3B, ZNF329, TJP2, DIRAS1, FOXO1, APBB2, FAABTP, SDK2, CFAP36, CDK13, ACTR5, APOL3, HIF1A, USF2, RGS12, ZFP82, GFOD2, ZC3H10, GIMAP2, ZBTB18, CCDC77,
NOP2, LCN8, SLC25A42, DYRK3, DGKA, DNA2, ZNF84, FYCO1, DDAH2, NBPF20, UGT3A2, WDR47, CD1E, ETAA1, TRIM26, MMP12, S1PR2, FGD2, PGBD2, CPEB2, RTCA, SP140L, RFX3, UBTF, CD180,
CD7, CASZ1, SLC4A2, ID3, WEE1, IRF7, ARID5B, BANK1, APOBEC3D, E2F2, BEND4, PPM1K, LTA, RAB9B, KATNAL1, RNF4, ARHGAP9, KCNJ2, CDKN2D, L3MBTL4, LAMP5, CYTH1, PKIA, ZNF569, TMEM243,
IFITM1, BRCA1, GMPPB, LRFN2, MGMT, RAG1, ZNF136, BIN1, CHD1L, SEPTIN6, ATRNL1, ZNF92, ERVK3-1, IKZF2, FKBP15, LMO7, PLCXD2, NAB2, ZNF428, PCDH9, C9orf40, ZNF718, ZNF441, STS, SMC6,
RBM25, ZSCAN12, ZNF724, CTTN, ZNF608, BTG2, ZNF43, WWC3, SNX25, TRIM22, SPIB, KLHDC2, ZNF430, SCLT1, CCNF, TRABD, COL5A1, KCNQ2, GRK5, PDE4DIP, GCC1, IRF4, ZNF717, PMS2, FANCI,
EDRF1, CRTC3, CCDC141, RIPOR2, RBM4B, BMP3, ZNF71, C12orf75, ZNF680, ABHD17B, GLDC, HLA-DOA, CIAO3, EXOSC3, NIBAN3, BCR, FRMD8, ZNF443, HTR3A, C9orf85, SLC18B1, SPOCK2, PFKM, CEP164, SCIMP,
EIPR1, EPC1, ANXA2R, ZNF273, TCF7L1, ERGIC1, MGAT4A, PLCG2, KLRK1, CENPI, ZNF423, RCBTB1, LCK, SUGP1, CPXM1, TLR1, CD59, CD48, ZNF607, GAS1, SLF2, IL7R, CRYBG3, PLAA, ALDH16A1,
ZEB1, MYBL1, ICOSLG, MCOLN2, TSPAN8, FMR1, OGA, RFC5, TRMT61A, FOXM1, BLK, PHLPP1, DCLRE1C, ZNF766, ZNF101, RIMKLB, SMAP1, CAAP1, TNPO2, BCAR3, SLC7A3, FCHSD2, MMP11, JMJD4, TMF1,
IFITM3, HAUS3, TCF7L2, FAM167A, PALS2, TAPT1, GBP4, STRBP, QPRT, TBK1, MXD4, TINF2, REPIN1, SSBP2, PMP22, SMARCA2, MMP17, CEP170, CDHR3, RASD1, ZHX2, MPHOSPH9, PTPN6, RNF38, BRINP2,
POU2AF1, KLHL9, ZNF85, COL19A1, ZNF107, PAWR, PTAR1, INTS6, UBXN10, RBM15, NOM1, PDRG1, SEPTIN9, N4BP3, RNF216, ZSCAN16, ZNF771, GNAZ, DACT1, COMMD4, UTRN, NRM, PER2, CNKSR3, DUS1L,
STAP1, MTMR10, IFIT3, UBE3C, LCN10, ASXL1, EPS8L2, ZNF232, CDCA7, ARHGAP5, NLGN4X, IRAG2, EMG1, PHC1, BTN3A3, ADAM23, CNOT4, MTCL1, CD24, SRPK2, CYS1, YTHDC1, IVNS1ABP, STYK1, IFIT2,
OSBPL2, DUSP16, RNF34, PRUNE1, LRRC45, TTC28, MED17, OAS3, LOC102724560, ZNF114, INPP5K, NPAT, BCAS4, FBXO21, ZNF395, CARD11, MARCKSL1, FAM3C, FAM53B, GABPB2, KIAA0040, APOLD1, CACFD1, GPATCH11, RABIF,
THSD1, AMOTL1, ACER2, PCED1B, ZNF681, FPGS, ZC3HC1, UVRAG, ZNF398, ZC4H2, FCRLA, GMEB1, FCHO1, SLC44A2, ZNF626, ZNF506, ZNF254, RABEP2, FAIM, CYB561A3, SLTM, CBX2, RUBCNL, DAB2IP, ZNF547,
EBF1, CARNMT1, NYNRIN, BAG2, FAM76A, TRIM47, SNRPN, TNFRSF14, ORMDL3, NT5E, GPRIN1, CGNL1, PPARA, DDX47, NAA25, NRG3, KLLN, MAPRE2, HERC5, FOCAD, RYBP, TRPM1, SESTD1, MELTF, C9orf72,
ZNF45, SPRED1, CCDC69, ISG20, VIPR2, KDM4C, SLC6A20, LGR5, IRAK4, PTPRR, H3C7, SNTB2, ATXN7L2, CD19, GALNT14, LPIN1, CMTM8, CENPO, MYO18A, ZNF384, TGFBR2, AEBP1, RCSD1, TIAM1, ZNF134,
MRM1, DPEP1, SLC2A6, MAP2K6, ABAT, ZNF823, STMN1, PER3, PPP1R16B, PRAG1, MYO10, YBEY, SETX, DGAT2L6, TNFRSF13C, DTX4, TCF7, WDR19, ITPRIPL1, KIF18B, KAT2B, PIK3AP1, DUSP22, RIPK3, PPAN-P2RY11,
ZSCAN29, ZNF672, ZAP70, PHLDB2, GUCY1A1, PUM3, MEF2A, TMSB15C, CAMSAP2, CXXC5, MPZL1, SYT1, CEP78, STX2, TRIM69, CHST15, ZNF160, CBLL1, CD40, TAOK2, CSPG4, IER2, NUMA1, SLAIN1, ZNF573,
COQ10A, ZNF225, METTL2B, NEURL1B, TOP3A, PAXIP1, HMHB1, GLYATL1B, CCM2, ZNF44, ATM, NT5C, ZFP28, ZNF287, RABEP1, RAB11FIP3, CENPF, STK38, TMEM64, CYP1A1, STAMBPL1, ZNF738, RNF144B, RASGRP1, DCAF16,
ZWINT, ZNF836, ZNF91, TES, HTR1F, HIVEP2, GRAP, MPEG1, IFFO1, KIAA0753, CHI3L2, ZNF671, CD38, SH3BP5, ING4, ARHGEF5, FUT8, AFF3, KIFC1, UGCG, STIL, TTPAL, ZNF429, ITPKB, ST6GALNAC6,
FAM111B, MAGOHB, USP6NL, LARGE1, ZNF347, SLC43A2, MKNK2, ZC3H12D, DYRK1A, IFITM2, H4C15, LTB, ABHD15, ZNF611, IRF1, WASF1, MCF2L, SMAD4, TSPAN33, PLEKHO1, TMEM14A, FBXO31, GPR174, SOCS4, NOP56,
UIMC1, ZBTB1, TMEM106A, DYNC2I1, ZNF320, EFNA3, CD9, TMCC3, HACD4, LRRC34, DPH2, MSL3B, DAAM1, FCRL4, MYO18B, CRCP, SNX22, TOGARAM1, SCML4, EZH2, DEXI, UHRF2, SEMA4D, ZNF324, HLA-DMA,
EFNA4, L3MBTL3, TSTD1, SMARCB1, KNL1, STON1, LIN52, DHX58, RGS2, ZNF528, CHML, SLAMF6, RFTN1, BTG3, PCDH10, RHOBTB3, MOXD1, P2RY10, JAML, PDE4D, TULP3, RHOH, MOB3A, FAM111A, SRSF10,
SEPTIN1, ASAP2, FANCM, RBBP8, LRRC20, ZNF75A, GNE, CDKN1B, KCNK12, TRPT1, ZNF678, QRSL1, RASAL1, KMO, DHFR2, FNDC3A, AKTIP, ZNF701, MAPKBP1, RNASEL, RBM28, IRS1, PHTF1, LIMD2, UHRF1,
HHEX, ZNF493, ZCCHC7, RNF125, DDIT4, HRK, SLC15A4, BRD8, PPP3CC, ING3, PENK, MALT1, CD72, STIM2, FLAD1, FMNL3, PAX5, KRABD5, CAPN7, CASP3, CRTAC1, TEDC1, MFAP3L, SOX4, JUP,
ZNF226, HLA-F, LIG4, KLHL14, HAUS8, AASS, MZB1, BRMS1L, STX7, NASP, RNF144A, HYLS1, PPCDC, ENPP1, ZNF529, PARP14, TTC7A, ICAM2, ATP6V0E2, IRF3, TRMT13, TUBB3, PSIP1, ZNF33A, P4HA2,
DTX3L, CCN2, TESK1, ABLIM2, NPY, ZNF253, SMYD2, CD79B, TRIM68, HJURP, TMEM131L, NRIP1, SNX9, DIPK1A, TAFA1, TRNAU1AP, TNFRSF11A, VPS26C, VEGFB, ARL3, CCHCR1, PCDHGB1, TRIP6, TDRKH, PHF11,
E2F1, ADPRM, LDLRAP1, KCTD7, SASH3, SLF1, ZNF746, ZNF737, ABCD2, C12orf57, RRM2, SNAPC1, TIA1, WDR81, RAPGEF5, TAPBPL, IL12RB1, IKZF3, IGFLR1, VCPKMT, ZFP36L1, VPREB3, EVC2, CARMIL2, FCRL1,
ZNF708, PSD3, NEU3, POLR3E, JAK1, HLA-DMB, SYVN1, ARL11, GOLGA3, ZNF791, ATAD5, TTC39C, TP53, SMIM29, IFI16, SMIM14, HMX3, BLNK, ZNF227, CD248, CYBC1, RNF138, SPRY1, ZBTB39, PTK2,
ELK4, LPAR5, PLEKHG1, TXLNA, IL9R, GRK3, NCAPG2, KRI1, ADAM19, TMEM220, MKRN1, DENND5A, MTAP, MAN1A1, UMODL1, NGLY1, HNRNPH1, TLE1, SNURF, ARHGAP42, GCHFR, R3HCC1L, KCNA6, TBC1D10C, TTC9,
PCF11, FBXL3, ZNF132, TSC22D1, SLC12A7, GOSR2, ZNF570, USP53, PRKD2, SENP7, TPD52, MANEAL, MEGF11, TSPAN13, DNAJB6, MOGAT3, ARID5A, LGALS3BP, RORA, SEC22C, STK17B, ZNF786, TLR10, RABGAP1, ZNF831,
PHLPP2, RUNX3, FAM43A, OAS2, DGKE, ZMYND8, ZNF141, ZNF486, DMPK, BACH2, SPSB1, AUTS2, ZNF346, PLCH1, GSDME, WDCP, SPAG6, RIC1, IFNK, DPH5, DUSP12, ZNF765, MTUS2, DDHD1, APOL2,
LY9, NDEL1, IRGQ, UTS2, SAV1, USP28, MYO7B, PRMT2, LIX1L, KLHL6, SLC35D1, SLC4A7, ARHGEF7, MS4A1, PI16, ZBTB5, FBXL4, IGSF8, VAV3, RAB30, MMAB, ANKLE1, CCR6, URB2, CDC7,
ZNF682, CLEC2D, CD53, BCL7A, IFT70A, DENND6B, ST6GALNAC4, ZNF431, CENPC, ZNF367, HIP1R, TMEM263, PIK3C2B, DAZAP1, NOP53, GRM4, TRAF5, MSI2, CDK2, RPAIN, GTSE1, TTL, GRAMD1A, PARP1, CLEC4A,
KCNH8, PRKCE, PARP9, UBXN2A, SPNS1, FLT1, C14orf132, GBP1, SPMIP7, TRIM38, MYBPC2, DRC10, CYFIP2, STOX1, SCN3A, ADAMTS6, AKAP7, CIPC, MYH10, KLHL25, KDM2B, IL21R, WASL, TBC1D14, IFNLR1,
CEMIP2, BCL6, EPM2AIP1, PDLIM1, DTD1, PCDHGC3, SLC25A19, UTS2R, CRMP1, TRAF4, CAMK2D, TCL1A, CCNG2, ZCCHC18, OTUD1, ZNF548, PWWP3A, TEDC2, PSMD9, ATG4C, PRR29, ZNF594, NDUFA5, HAPSTR1, ZNF600,
STAT2, MED11, EIF2AK3, ZNF879, PRKACB, PIP5K1B, CRIM1, NKD2, ZNF800, FBXL14, POLH, IP6K2, PBXIP1, PDE6G, RFX5, EZR, TRIB2, PSMB9, MYADML2, ZFP14, PHF14, GARRE1, ASPM, SLC25A21, N4BP2,
PALD1, DPF3, BAX, RP9, CAMK1D, VPREB1, NHSL1, DOK4, SBF1, ZNF418, CLMB, SLC37A3, TERF2, TOE1, CREB3L4, CEP104, H2BC3, MAP3K14, ATP8A1, XPNPEP2, ZSCAN18, SEC22B, ABCB4, SLC6A3, FUT7,
ARHGEF12, ELL3, SLAMF1, TRIM37, MGAT5B, DGKH, TAF9B, ZNF90, CARHSP1, EPB41L2, IFT25, ABCF2, HLA-DRB3, HLA-DQB2, NCOR2, GNB5, HAUS6, TCAF1, SLC25A53, MAFK, ZFP64, SLC9C1, CEP135, PRL, LUC7L2,
HLA-DQA1, MACROD2, DAPK3, CDK9, GDF11, RIOX2, ATP2A3, GCSAM, PATZ1, PGM2L1, AFAP1L2, ZNF117, EFNB2, MASTL, MAML2, ARPP21, ZDBF2, PPM1D, PROC, ARAP2, ZNF714, MLLT6, CD22, RHEBL1, TRAK2,
DOHH, ATG12, FRMD4B, AMMECR1L, AMOT, BRD10, ANKLE2, SPTBN2, MICAL3, TPP2, PAN3, LINGO3, TUNAR, EGLN2, TNFRSF13B, CLEC17A, NDRG4, KIF24, IFT81, KIF3A, MAP3K1, PIK3R3, FBXW7, CFAP73, ZNF568,
FAM89B, RAG2, ORAI3, TIGAR, NR1D2, BMF, ZBTB24, BAHD1, DYNC2I2, CREBL2, ITFG2, TRARG1, CD79A, PHACTR1, PXDN, ZNF551, NUB1, H2BC26, TBC1D24, LEF1, VIM, CSMD1, RASSF3, ACSM4, TTF1,
STK11, SIDT1, ZNF432, AKAP12, F2RL3, HPS4, KCNK9, TRIM6-TRIM34, GNG7, SHFL, SLC25A25, SMYD4

Down-regulated or lower (1068):
AAK1, ABCA2, ABCB11, ABCC6, ABCD1, ABHD11, ABHD17C, ABLIM3, ABTB2, ACACB, ACD, ACER3, ACKR3, ACOD1, ACP6, ACSS2, ACTA2, ACTN1, ADA2, ADAM15, ADAM28, ADAM8, ADAMTS3, ADAMTSL4, ADAP1,
ADAP2, ADCY1, ADCY2, ADCY6, ADCY8, ADCY9, ADGRA2, ADGRA3, ADGRL1, ADGRL2, ADORA1, ADPRH, ADSS1, AFDN, AGK, AGPAT3, AHNAK, AHNAK2, AIG1, AK4, AKR1E2, AKT3, ALDH1L2, ALDH3A1, ALDH3A2,
ALDH3B1, ALOX5AP, ALS2, AMIGO2, AMPD3, ANGEL1, ANGPT1, ANKH, ANKRD34B, ANKRD55, ANKRD6, ANKS6, ANP32B, ANTXR2, ANXA3, ANXA8L1, AOAH, AP1S3, AP3B2, AP5B1, APBA2, APBB1, APLP2, APOBR, APP,
ARAP3, ARHGAP1, ARHGAP24, ARHGAP26, ARHGAP32, ARHGEF10, ARHGEF10L, ARHGEF11, ARHGEF40, ARID3A, ARK2C, ARL14EPL, ARMH1, ARRB1, ART3, ASAP1, ASB1, ASIC2, ASPH, ASPNAT, ATP10A, ATP6V0A1, ATP8B4, ATXN1, B3GNT5,
B4GALNT1, B4GALT5, BAG3, BAIAP2, BAIAP2L1, BARX1, BCAR1, BCL2, BCORL1, BDKRB2, BIN2, BIVM, BMP8B, BSPRY, BTLA, C11orf21, C19orf38, C1D, C1orf162, C1orf21, C1orf226, C3, C3orf80, C4BPA, C5AR1,
C8B, CA2, CACNA2D3, CACNA2D4, CALN1, CAMK4, CAMKK1, CAMKV, CAMSAP3, CAMTA2, CAPN2, CARD6, CARD9, CASS4, CASTOR2, CAVIN3, CCDC125, CCDC149, CCDC169, CCDC169-SOHLH2, CCKBR, CCL5, CCND1, CCND2, CCPG1,
CCR1, CCT6B, CD163L1, CD276, CD300A, CD300LB, CD300LF, CD33, CD36, CD46, CD68, CD82, CDA, CDC42BPB, CDC42EP3, CDC42EP4, CDCP1, CDK20, CDK6, CDKL5, CEACAM1, CELSR1, CELSR2, CEMIP, CENPV,
CEP72, CERCAM, CERS1, CFAP263, CHEK2, CHI3L1, CHMP4B, CHRFAM7A, CHRNA6, CHST13, CISH, CLCN1, CLDN1, CLDN12, CLEC10A, CLEC12A, CLEC12B, CLEC4D, CLEC5A, CLMN, CLN3, CLTCL1, CMIP, CMTM4, COL1A2,
COL23A1, COL27A1, COL6A3, COL9A2, COMMD3, CORO2A, COTL1, CPE, CPEB4, CPNE8, CPPED1, CR1, CRABP1, CRAT, CRISPLD2, CRYL1, CSF1R, CSF2RA, CSF3R, CSGALNACT1, CSRP1, CTBP2, CTDSPL, CTIF, CTNND1,
CTSH, CXCL11, CXCL16, CXCL2, CXCL3, CXCR2, CXXC1, CYB561, CYB5R3, CYBB, CYP19A1, CYP2R1, CYP2S1, CYP2U1, CYP7B1, DAPK1, DBNDD2, DCHS1, DDX60L, DEFA4, DENND1A, DEPTOR, DESI2, DGKZ, DHRS3,
DHX57, DKK2, DLG5, DLGAP4, DLL1, DLX5, DLX6, DMRT3, DMXL2, DNAH14, DNAJA4, DNM1, DNMT3A, DNPEP, DOCK5, DOCK9, DOK2, DOT1L, DPYD, DRAM1, DRC8, DUSP3, DUSP7, DUSP9, DYNLT5,
DYSF, DZIP1, DZIP1L, EBF4, EBI3, ECM1, EEF1A2, EHD2, ELANE, ELAVL4, EMILIN2, EML5, EMP2, EN2, ENO4, ENPP4, EOMES, EPHA1, EPHB3, EPN2, EPOR, ERLIN1, ERN1, EVI5, EXD2,
EXPH5, EXTL3, EYA2, F13A1, F3, F5, FA2H, FAM135B, FAM20C, FAM241A, FAM90A11, FAR2, FASN, FAT1, FBLN1, FBP1, FBXL20, FBXO9, FCAR, FCER2, FER, FERMT1, FGD4, FGFBP3, FGFR2,
FGL2, FGR, FHDC1, FHIP1A, FHIP1B, FHIT, FHL2, FMNL2, FMNL3, FN1, FNDC10, FNDC3B, FNIP2, FOS, FOSL2, FOXC1, FOXK1, FOXP1, FOXP4, FRK, FRRS1, FRY, FSCN1, FTCDNL1, FUT4,
FXYD6-FXYD2, FYB1, FYN, FZD1, FZD5, FZD9, G0S2, GADD45A, GALNS, GALNT11, GALNT3, GALP, GANC, GAREM1, GAS2L1, GASK1B, GATA6, GATAD1, GBP5, GCNT2, GDA, GDPD5, GFI1, GFOD1, GGT1,
GHRL, GJB2, GJB3, GK5, GLB1L, GLI2, GMDS, GNG11, GOLGA8K, GOLGA8N, GOLGA8Q, GOLGA8R, GOLGA8S, GOLM1, GPC3, GPR141, GPR158, GPR15LG, GPR162, GPR183, GPR20, GPR35, GPRIN3, GRAMD1B, GRB10,
GRIK5, GSAP, GSE1, GTF2IRD1, HAL, HCN4, HDAC4, HECTD2, HELB, HERC3, HEYL, HGSNAT, HHLA2, HIPK2, HIVEP1, HMSD, HNF4G, HNRNPD, HNRNPLL, HOMER2, HOMER3, HOXA11, HOXB13, HOXC4, HPCAL1,
HPCAL4, HRH2, HSPA1A, HSPA4L, HSPB1, HSPG2, IFNAR2, IFT122, IFTAP, IGF1R, IGF2BP1, IGF2BP2, IGSF10, IGSF6, IL10RA, IL12A, IL17RA, IL18, IL1B, IL1RAP, IL1RN, IL31RA, IL6R, IL6ST, INAVA,
INPP4B, IPCEF1, IQGAP3, IRAK3, IRF5, IRS2, IRX3, ITGA1, ITGA2, ITGA3, ITGAM, ITGAV, ITGAX, ITGB5, ITM2C, ITPRIPL2, ITSN1, IVL, JAG1, JAKMIP2, JDP2, JHY, JMY, JPH1, KATNAL2,
KBTBD11, KCNAB1, KCNAB2, KCNE3, KCNF1, KCNK13, KCNK5, KCNN4, KCNQ1, KCNS1, KCTD1, KDM6B, KIAA0930, KIAA1217, KIAA1549, KIAA1671, KIAA1755, KIF13A, KIF26B, KIRREL1, KIZ, KL, KLF11, KLF3, KLF5,
KREMEN1, L1CAM, LCP2, LDLRAD3, LILRA1, LILRA2, LINC02798, LIPG, LLGL1, LMBR1, LMLN, LMNA, LMO2, LMTK1, LONRF3, LOXL4, LPAR4, LPAR6, LPCAT2, LRATD2, LRCH4, LRG1, LRIT2, LRMDA, LRP12,
LRPAP1, LRRC25, LRRK2, LTBR, LYST, LYZ, MAFB, MAGI2, MAP3K13, MAP4K3, MAP6D1, MARCO, MARVELD1, MATK, MBOAT2, MBOAT7, MCEMP1, MCTP1, MCTP2, MDFI, MEF2D, MEFV, MEIKIN, MEIOC, MERTK,
MEST, MFAP4, MFSD2A, MGAM2, MGLL, MGRN1, MGST1, MICAL2, MLH3, MLKL, MLLT3, MMP10, MMP15, MOCS1, MPP2, MPV17L, MRC2, MS4A14, MS4A3, MS4A4A, MS4A6A, MS4A7, MSRB2, MSX2, MT1F,
MT1G, MT1M, MT2A, MTARC1, MTMR11, MTRR, MTSS1, MTUS1, MTX3, MUC13, MVP, MXD1, MYADM, MYCL, MYO1F, MYO5A, MYT1, NAB1, NAIP, NATD1, NAV3, NAXD, NBPF10, NBPF14, NCALD,
NCF1, NCF2, NCOA3, NCOR2, NCR3LG1, NCS1, NDFIP1, NDFIP2, NDRG1, NDRG2, NECAB2, NECTIN2, NEK3, NES, NFAM1, NFAT5, NFATC1, NFATC2, NHSL2, NIBAN1, NIBAN2, NIPA1, NIPSNAP3B, NLRP12, NLRP3,
NME8, NOTCH2, NOTCH2NLB, NPDC1, NPEPL1, NR2F2, NR6A1, NRG4, NRGN, NRIP3, NRP1, NRP2, NRROS, NT5DC3, NTSR1, NUDT12, NUDT19, NWD1, NXF3, OCLN, OCRL, OLIG1, OLR1, ONECUT2, OPLAH,
OSBP2, OSBPL1A, OSBPL5, OSBPL6, OTOF, OTUB2, OTULINL, P2RX4, P2RX7, P2RY2, P3H4, P4HTM, PADI4, PALLD, PARM1, PARP8, PARVB, PARVG, PBX3, PCCA, PCDH12, PCDHB16, PCLO, PCNX1, PCNX2,
PCSK6, PDP2, PDXK, PDYN, PEAK1, PECAM1, PERP, PEX11A, PEX5L, PEX6, PFKFB2, PFKFB3, PGAP1, PGPEP1, PHACTR3, PHKA2, PHLDA2, PIK3CB, PIK3R5, PIK3R6, PIWIL4, PKHD1, PKN1, PKP4, PLAC8,
PLAG1, PLAGL1, PLAUR, PLB1, PLBD2, PLCB1, PLCB2, PLCG1, PLD3, PLEC, PLEK, PLEKHA8, PLEKHG4, PLEKHM3, PLEKHN1, PLOD3, PLPPR2, PLPPR3, PLXDC2, PLXNA1, PLXND1, PMM1, PMPCB, PNMA2, PNMA6A,
POM121, POM121C, PON2, POU2F2, PPARG, PPARGC1B, PPFIA2, PPFIBP2, PPM1L, PPP1R17, PPT2, PRAC2, PRAM1, PRDM8, PRKCA, PRKCD, PRKCSH, PRKCZ, PRLR, PROK2, PRRG4, PRRT4, PRSS21, PRSS57, PRTN3,
PSMA8, PSTPIP1, PSTPIP2, PTAFR, PTGR1, PTGS2, PTP4A3, PTPMT1, PTPN12, PTPN13, PTPRF, PTPRS, PURA, PVR, PXDN, PXYLP1, PYGL, QSOX1, QTGAL, RAB27A, RAB3D, RAB3IL1, RAB44, RAB7A, RAD51C,
RALGAPA1, RALGAPA2, RANBP17, RAPGEF2, RAPH1, RASAL2, RASD2, RASGRF2, RASGRP4, RASSF4, RASSF8, RBFOX2, RBM47, RECK, REL, RET, RFLNB, RFX2, RGPD8, RHEX, RHOBTB2, RIBC2, RIN3, RNASET2, RNF217,
RNF24, ROBO1, RPH3AL, RPS6KA2, RREB1, RTL5, RTL8C, RUSC2, RYK, SACK1H, SATB2, SBF2, SCD, SCD5, SCUBE1, SDC3, SDK1, SEL1L2, SELENON, SELPLG, SEMA4C, SEMA6B, SEPTIN3, SEPTIN8, SERINC2,
SERPINB6, SERPINB8, SERPINE2, SERTM2, SFMBT2, SH2D1A, SH3BP2, SH3KBP1, SH3RF2, SHB, SIGLEC14, SIL1, SIRPA, SIRPB1, SIRPB2, SIRPD, SKAP1, SKI, SKIDA1, SLC16A3, SLC16A5, SLC1A3, SLC20A2, SLC22A15, SLC22A4,
SLC24A3, SLC25A13, SLC25A23, SLC25A27, SLC25A37, SLC25A40, SLC26A8, SLC2A10, SLC2A9, SLC35F3, SLC36A1, SLC36A4, SLC37A2, SLC38A12, SLC39A11, SLC40A1, SLC45A4, SLC47A1, SLC49A3, SLC4A11, SLC66A1, SLC67A1, SLC6A8, SLC75A1, SLC7A11,
SLC7A5, SLC7A8, SLC8A1, SLC8B1, SLC9A2, SLC9A8, SLC9A9, SLC9D1, SLCO3A1, SLCO4C1, SLFN13, SMAD7, SMC1B, SMG7, SMIM44, SMPD1, SMPDL3A, SMURF1, SMYD3, SNAI3, SNX20, SNX27, SOCS2, SOD2, SORBS3,
SOX7, SPART, SPATA13, SPATS2L, SPECC1, SPEF2, SPI1, SPIDR, SPIN3, SPNS1, SPNS3, SPOCK1, SPRED2, SPTB, SRD5A1, SRGAP2, SRGAP2C, SRGN, SSH1, SSH3, ST14, ST3GAL4, ST6GALNAC3, ST8SIA6, STC2,
STEAP1, STEAP3, STING1, SYNE1, SYNE3, SYNJ1, SYNPO2, SYT17, SYT6, SYTL1, SYTL5, TACC2, TANC2, TBC1D16, TBC1D2, TBC1D2B, TBC1D8, TBL1X, TCEA3, TCN2, TDRD5, TDRD6, TDRD9, TEAD1, TEC,
TENT4A, TENT5A, TESC, TESMIN, TET2, TFEC, TFPI2, TGFB1, TGM3, TGM5, THAP10, THBD, THEM4, THEMIS2, THRA, TIFAB, TIMP2, TIRAP, TLR2, TMEM144, TMEM158, TMEM170B, TMEM51, TMEM63C, TMEM65,
TMEM94, TMOD2, TMPPE, TMPRSS4, TMTC2, TNFAIP2, TNFRSF10A, TNFRSF10D, TNFRSF1B, TNFSF14, TNFSF15, TNNI3, TNNT1, TNRC18, TNS1, TNS3, TOP1MT, TOR4A, TP53I11, TP53INP2, TPCN2, TRAF3, TRAPPC9, TREML2, TREML4,
TRERF1, TRIM14, TRIM16, TRIM71, TRIM9, TRNP1, TRPA1, TSHZ3, TSKS, TSNARE1, TSPAN14, TSPAN15, TTC8, TTLL11, TWIST2, TXNRD3, TYRO3, UBE2W, UBXN8, UGT8, ULK2, UNC13D, UPB1, USP2, USP40,
VASH1, VDR, VEGFA, VPS37A, VPS37C, VSIG4, VSIR, VWDE, WDR11, WDR31, WDR49, WNT6, WNT7B, WWC2, WWP1, ZBED3, ZBTB16, ZBTB38, ZBTB47, ZBTB7A, ZC3H12C, ZDHHC3, ZEB2, ZFP57, ZG16B,
ZHX3, ZNF175, ZNF239, ZNF311, ZNF367, ZNF385A, ZNF438, ZNF445, ZNF503, ZNF507, ZNF516, ZNF532, ZNF536, ZNF544, ZNF618, ZNF674, ZP3, ZYX
